HLA-DQA1
Homo sapiens, Harmonizome dataset LINCS L1000 CMAP CRISPR Knockout Consensus Signatures

major histocompatibility complex, class II, DQ alpha 1. HLA-DQA1 belongs to the HLA class II alpha chain paralogues. The class II molecule is a heterodimer consisting of an alpha (DQA) and a beta chain (DQB), both anchored in the membrane. It plays a central role in the immune system by presenting peptides derived from extracellular proteins. Class II molecules are expressed in antigen presenting cells (APC: B Lymphocytes, dendritic cells, macrophages). The alpha chain is approximately 33-35 kDa. It is encoded by 5 exons; exon 1 encodes the leader peptide, exons 2 and 3 encode the two extracellular domains, and exon 4 encodes the transmembrane domain and the cytoplasmic tail. Within the DQ molecule both the alpha chain and the beta chain contain the polymorphisms specifying the peptide binding specificities, resulting in up to four different molecules. Typing for these polymorphisms is routinely done for bone marrow transplantation. [provided by RefSeq, Jul 2008] (NCBI Entrez Gene Database, 3117)

Link: https://ncbi.nlm.nih.gov/gene/3117
Set type: gene perturbation
Association: gene-gene associations by differential expression of gene A following perturbation of gene B
Measurement: gene expression by L1000 assay

Increased expression (249):
HOPX, KDM5D, RPS4Y1, TFF3, IMPA2, KIF20A, DIO2, EIF1AY, MTCL1, PMP22, NFATC3, PRF1, PBX1, SLC6A8, LUC7L3, HMG20B, KRT1, MAP7, ENPP2, COL4A5, MKNK1, SPINK5, SPON2, MAN2A1, AKR1B10,
ALDH1A1, RNASE1, CSRP3, SUB1, P4HB, SRC, TCF4, HPGD, GJA1, CXCL9, RHOB, LYZ, DNAJA3, SERPINB3, CPS1, FASN, SPRR1B, C1QB, GZMA, CD320, ELP1, PGC, CD209, KRT2, LY6D,
KANK2, NTS, SUV39H1, COPS7A, SNRNP70, PLPP3, TPSAB1, SERPINB4, OGFOD3, SOCS1, CST3, RNPS1, RERE, ACADVL, GZMH, TMSB15A, EFHD2, ENO2, PRC1, GSAP, CCL19, DSG1, FCER2, ABHD17A, SELENOP,
VPS72, ERBB2, NUSAP1, SPRR2B, SRSF1, DMPK, SLC16A1, TOP2A, KCNJ2, U2AF2, CDK5RAP3, P2RY14, GZMB, PMF1, LMNB2, SFN, CALML5, GNLY, AKR7A2, FOXF1, NUCB1, IL2RB, AKT1, NT5DC2, SPRR1A,
CCL8, APLP2, CNNM3, HDHD5, RHOA, CDC25B, SH3BGRL, MFHAS1, AADAC, CTBP1, RPA1, APOD, F13A1, BCAT2, REG3A, BTBD3, RANBP1, PLCB3, KRT16, APMAP, ALDH3A1, PHACTR2, LYPD3, FZD2, NKG7,
UBE2S, NPC1, MCM5, DENND4B, TGFBI, TMEM158, TRIM28, ASPM, CALML3, SLC25A11, DDX3Y, C1QA, TIMELESS, GSTA1, ACTC1, HS2ST1, TXLNA, SLC25A1, TGM3, GSTA4, UBAP2L, MMP2, COL4A2, DLGAP5, CHN1,
EZH2, RAPSN, EIF2AK2, YBX3, EGLN3, DGS2, TLE1, CAMKK2, BCHE, BNIP3, PLA2G7, RXRA, CCL13, XCL1, SLURP1, ACTB, REX1BD, PNKP, MCM3, ATP1B1, CXCL14, TP63, FOXM1, HDAC1, CDSN,
ACTL6A, GRAMD4, VWF, MLPH, FGFR3, ALDH3A2, DGCR8, SPRY1, FANCG, PPP1R10, DCLK1, RPL10, VKORC1, DEFB4A, EMID1, FAM193B, NES, SDC3, GPR37, RASIP1, H2AX, SMARCA4, COL4A6, DAZAP1, SDF4,
ADAMDEC1, SETDB1, DSC1, KIF18B, TMEM106C, KRT6A, SLC29A1, SKP2, LORICRIN, GSTT1, THAP12, PHB2, GGA1, SETBP1, UBE2M, SLC27A3, SPARCL1, KRAS, GTF3C1, CA2, CYP2C9, MED22, FGFR1, DNM1, SDHAP1,
PXN, CPQ, CRCT1, PSMD3, KLRD1, SLC23A2, P4HTM, CCNF, MSX1, BIRC5, ECT2, RBM6, MTA1, BSG, NPLOC4, CA9, KANK1, INTS1, GTSE1, IER2, NOTCH2, PAPOLA, NSMCE4A, DES

Decreased expression (250):
KRT19, HTRA1, ASS1, THBS2, SLPI, CRYAB, TFPI2, AOC1, MAL, ADD3, THBS1, RBM34, FOLR1, CXCL12, INHBA, BEX4, GNAS, ABAT, CDH1, ATF3, ARMCX1, H2AC6, EPCAM, HSPA1A, SCNN1A,
SGCE, VCAN, BAMBI, SERPINA1, CDKN1A, SFRP4, LXN, RCBTB2, ADIRF, LCN2, PADI2, CLIC5, MSLN, ID3, PHLDA1, MYH10, EVI2A, ANXA1, IFIT1, CTSD, AREG, ACTA2, FN1, RGS10, MAFB,
SNHG32, VAMP8, NT5E, F3, PRKAR2B, LGALS3BP, RPS27L, H2BC5, EIF5A, CFI, POLR2D, G0S2, NPY1R, ATP6V1H, PLLP, YPEL5, PELI1, CEMIP, HSPH1, CAST, SLC2A10, GPR137B, TREM1, DEFB1, CFB,
LAMB1, MXRA5, PIGP, SCGB2A1, ITM2C, CALB1, IFITM1, MUC16, C14orf132, COL10A1, ID1, DKK3, GPRC5A, PEG3, WIPI1, SH3BGR, SAT1, METRN, COG7, SERPINA5, RCAN1, COMP, FAM171A1, EIF5, TNFAIP3,
RIPK2, GOLT1B, PLAAT4, DCN, GGPS1, ZBTB10, CHST15, TOMM20, MRPS33, GPX3, INAVA, MGP, DNAJB4, QPRT, RRAGD, LEFTY1, BPHL, PPP1R16B, AKAP12, ARPC1B, CLDN8, ID4, L1CAM, SPARC, ECM2,
LPAR6, TM4SF1, BCL2A1, PITX3, PROM1, ASAP2, NUDT4, TCEAL2, MAP1LC3B, SYNE3, SCG5, RPL26L1, NMRK1, AZIN1, UMOD, CXCL8, CNIH4, DNAJB9, FGF1, BGN, PSMA7, COL9A3, PTGER2, EIF3H, ANXA6,
DNAJC12, ANXA3, CLDN3, SUGCT, ERAP2, OSBPL9, SLC1A1, PPA1, FDX1, SNAI2, LRRC15, KCNJ16, ASPN, LZTS3, AP1S1, UCHL3, GADD45A, FTH1, OLFML3, SP100, LPXN, GPX7, NUDT9, GPM6B, ISG15,
TACSTD2, C5AR1, CYP4B1, ATP6V0E1, NME5, SLC16A4, IFRD2, HSPA8, CLEC11A, MMD, PABPC3, NGRN, PNMA8A, SPOCK2, PDE9A, ERP44, SLC18A1, ELF1, AKIRIN1, NAB1, MLF1, UQCRB, C1orf54, ICAM2, RNF7,
ZFAND1, TIPARP, STK10, SEMA3B, STEAP1, UBFD1, IFI6, YWHAZ, PTK2, CCN2, TADA2A, RAP1B, SLC12A1, SEMA5A, SEC11A, TXNDC9, RTCA, CLDN10, NEBL, TP53I3, S100A10, RGS4, MAP9, SORL1, DDIT3,
NFU1, CCNG1, LYPD1, C3, IFI44, PRELP, NANS, PTTG1IP, CAMK2N1, HTR2B, DOK5, DLD, MDK, KRCC1, MRPL18, TSPAN1, CDV3, ARHGAP15, PODXL, OPTN, ATP6V0B, IFI44L, SC5D, EIF4E2, OSTF1
